# GSE128730 3 V 1 NERATINIB HUMAN

Organism: Homo sapiens
Source: Enrichr library RummaGEO DrugPerturbations 2025
Set type: genes differentially expressed after treatment with a drug or compound
Resource: https://rummageo.com/

Up-regulated or higher (460):
AARS1, ACTR10, ACTR3, ADAM9, ADAMTSL4, ADCY7, ADGRB3, ADGRL2, AFF3, AK1, AKR1E2, ALDH2, ALDH5A1, ALKBH2, AMFR, ANAPC7, ANK2, ANKRD1, ANKRD13A, ANKRD17, ANO4, ANPEP, AP1G1, APBB1IP, APBB2,
APCDD1L, ARHGAP10, ARHGEF10, ARHGEF25, ASNS, ASPNAT, ATP2A3, ATP5MC2, ATP8B3, BARHL2, BDNF, BEND4, BLTP3A, BTN2A2, BUB1, C3orf18, CALM1, CAMK2G, CAMKK1, CCDC12, CCDC80, CCL28, CCN2, CCNB1, CD68,
CDC14A, CDC42BPA, CDC7, CDH2, CDIP1, CDK2, CDYL, CELF2, CEP162, CEP164, CERS4, CFAP251, CFAP46, CGREF1, CHMP2A, CHRAC1, CHRDL1, CIAO1, CKAP2, CKAP4, CKS2, CLDN11, CLIP1, CLIP3, CLMP,
CLSTN3, CNTNAP1, COASY, COCH, CORO1C, COX7A2, CPEB1, CPNE8, CREB3L1, CRK, CSNK2A2, CSTF2T, CTTN, CYB5D2, CYTH3, DCAF12L2, DCAF6, DCTN2, DDX10, DENND5B, DFFA, DIPK1B, DKK3, DLX4, DMRT3,
DNAJC6, DNALI1, DNMBP, DPH3, DPH5, DRAM1, DRC11, DSPP, ECI2, ECM1, ECSCR, EEF1A1, EEF1E1, EFEMP2, EGLN1, EIF3H, EMP3, EPB41L3, EPB41L5, EPDR1, ERC1, ERLIN2, ESD, ESYT1, ETV5,
FAM168A, FAM216A, FAM50B, FBXO17, FERMT2, FGF1, FGF5, FGFR4, FHL2, FLRT2, FNBP1, FNTA, FOXD1, GABRA5, GALNT17, GAS2L3, GDI2, GLOD4, GLYATL2, GMNN, GMPR2, GNAL, GNGT2, GPC6, GPR176,
GPX3, GRID2, GRIN2B, GSPT1, HLA-DQB2, HOMER2, HOXC10, HOXC6, HSPA2, ICA1, IFITM2, IGF2BP1, IL18, IL36R, IMPDH2, INPP5J, IPO5, IQCB1, ISCU, IST1, ITGA4, ITGA5, ITGA7, ITM2A, JARID2,
JRK, KCNN2, KCNQ5, KCTD10, KIAA0513, KIAA0586, KIF13A, LAMC3, LARGE2, LARP4B, LAYN, LHPP, LIMA1, LLGL1, LOC102724560, LPAR3, LRRC10B, LRRC4B, LTA4H, LUC7L, LYRM2, LZTS3, M6PR, MACROH2A2, MAEA,
MAGEH1, MAGI3, MAP1B, MAP1LC3B, MAP4, MAPRE2, MAPT, MARS1, MATN2, MBIP, MCM4, MCU, MDGA2, MED13L, MED20, MEIOC, MEIS3, METAP1, METTL16, MGMT, MICU1, MLF1, MLF2, MLH1, MMP1,
MRAS, MRPL30, MRPL46, MRPS16, MRPS25, MRPS9, MSRB3, MTHFD1, MTMR10, MX2, MYEOV, MYL6, MYOF, MYRF, NACA, NAP1L3, NBPF4, NCAM2, NCAPH, NCBP3, NDN, NDUFB9, NEK3, NEO1, NES,
NIP7, NKX2-1, NKX6-1, NLGN2, NLRP1, NMT2, NNMT, NNT, NOTCH2, NPR1, NPTXR, NRIP3, NSD1, NUP153, OR2W3, ORC3, OTOF, OTOP2, OVCA2, OXTR, PA2G4, PABPC5, PAFAH1B1, PAK1IP1, PAPSS2,
PCDHB5, PCK2, PCNX1, PDE4A, PDLIM3, PDPN, PDPR, PDXDC1, PGBD1, PGGHG, PGR, PIANP, PIEZO2, PLAC8, PLCB4, PLEKHA4, PLK2, PNPLA3, POLR1A, POLR2B, POLR3B, POTEI, POU3F3, PPFIA4, PPP2CB,
PPP3CA, PRAME, PRC1, PRDM13, PRDM4, PRKCA, PRSS21, PRSS33, PSAT1, PSG9, PSME3IP1, PTK2, PTMS, PTPRN2, PTS, PWP1, QNG1, QPRT, RAB3D, RAB6B, RANBP9, RAP1GAP2, RBFOX2, RBM5, RBSN,
REC8, REXO2, RFTN1, RGS14, RHOA, RIC8B, RIPK1, RMI2, RND2, RNF157, RNF5, RPL14, RPL41, RPL5, RPS10, RPS15A, RPS6KL1, RSPO4, RSU1, RTCA, RUNX3, RYR1, SAMD4A, SAR1A, SARS1,
SAV1, SCAPER, SCARB2, SEC14L1, SEMA3G, SENP6, SEPTIN10, SERPINB6, SERPINE1, SGMS1, SHCBP1, SHMT2, SIM1, SLC17A9, SLC25A23, SLC25A3, SLC25A37, SLC4A4, SLFN11, SLFN13, SLITRK5, SMAP1, SMARCD3, SMG6, SNAP91,
SNAPC1, SNRPN, SNX29, SOAT1, SOBP, SOX1, SPARC, SPDL1, SPINK5, SPTLC2, SRGN, SRSF5, SSBP3, SSH1, STAG3, STARD13, STEAP1B, STING1, STXBP6, SUGT1, SULT4A1, SYDE2, SYT7, TAF2, TANGO6,
TASOR2, TATDN1, TFR2, TGFBR3, THBS3, THG1L, THOC6, TIMELESS, TIMP1, TJP1, TLCD2, TMEM14C, TMEM176B, TMPRSS4, TP53BP2, TPM1, TPM2, TRAPPC9, TRIO, TSFM, TSPYL5, TTC14, TTC28, TXNDC12, TXNRD1,
UAP1, UBE2J1, UBL3, UBXN8, UGT8, UQCC1, UQCC2, URI1, VCL, VDAC3, VPS36, WASHC5, WDFY4, WDR37, WDR82, XPC, YBX2, YWHAH, ZBTB38, ZC3H7A, ZCCHC24, ZEB2, ZFP37, ZFP82, ZMYND11,
ZNF257, ZNF34, ZNF589, ZNF607, ZNF677, ZNF7, ZNF714, ZNF75A, ZP3, ZYG11A

Down-regulated or lower (1386):
ABCA10, ABCC3, ABCG2, ABHD17C, ABLIM3, ABTB2, ACAA2, ACKR3, ACO1, ACOXL, ACP7, ACSL1, ACSL5, ADAM19, ADAM28, ADAM8, ADAMTS12, ADAMTS15, ADAMTS9, ADAT1, ADCY1, ADGRA3, ADGRF1, ADGRG1, ADNP2,
ADRB2, AEBP1, AFAP1, AFAP1L1, AFAP1L2, AFDN, AGA, AGAP1, AGGF1, AGO1, AGO4, AGPAT3, AGR2, AIF1L, AIFM3, AIG1, AKR1C1, ALDH1A3, ALDH3A2, ALKAL2, ALS2CL, AMER1, AMIGO2, AMOTL1, AMPD3,
AMZ1, ANK3, ANKEF1, ANKIB1, ANKS6, ANKZF1, ANO1, ANO9, ANOS1, ANTXR2, ANXA1, ANXA10, ANXA3, ANXA8L1, AOPEP, APIP, APLN, APLP1, APLP2, APMAP, APOBEC3B, APOBEC3C, APOBEC3F, APOBEC3G, APOL3,
APOL6, APP, AQP3, ARFGEF3, ARFRP1, ARHGAP18, ARHGAP22, ARHGAP24, ARHGAP25, ARHGAP26, ARHGAP27, ARHGAP29, ARHGAP32, ARHGAP8, ARHGDIB, ARHGEF15, ARHGEF19, ARHGEF26, ARHGEF35, ARHGEF37, ARHGEF4, ARHGEF40, ARID5B, ARK2C, ARK2N,
ARL4C, ARNT2, ARPC4-TTLL3, ARSD, ARSJ, ASAP2, ASB1, ASPHD2, ASTN1, ATG16L1, ATMIN, ATOH8, ATP1B1, ATP2C2, ATP5MF, ATP5PF, ATP6V1B2, ATPAF1, B2M, B3GALNT1, B3GNT3, B3GNT7, B4GALT1, BACE2, BACH2,
BAIAP2L1, BAZ2B, BCAN, BCL11B, BCL2L11, BDH2, BDKRB2, BEND5, BHLHE41, BICD2, BICDL2, BLCAP, BLTP2, BLVRA, BMF, BMP2, BMP4, BNC2, BRCA1, BRD1, BRD3, BRD9, BRI3BP, BRINP2, BRIP1,
BRK1, BSPRY, BTBD10, BTBD16, BTBD6, BTG1, C17orf75, C1orf74, C22orf23, C2CD2, C2orf68, C3, C6orf141, CA10, CA2, CAB39, CABLES1, CACHD1, CACNA2D3, CACNG4, CADM4, CAMK2N1, CAPRIN1, CARD11, CARD6,
CASK, CASP1, CASP3, CASP6, CAV1, CAV2, CBLL1, CBR3, CBY1, CCBE1, CCDC69, CCDC71L, CCDC9B, CCL13, CCNE2, CCNYL1, CCT8, CCZ1B, CD1D, CD274, CD44, CD46, CD55, CD59, CD74,
CD82, CDC42BPG, CDC42EP3, CDC45, CDC50B, CDC6, CDH13, CDH15, CDK12, CDK14, CDK5R1, CDK6, CDKAL1, CDKN2AIP, CDPF1, CDYL2, CEMIP2, CENPV, CEP43, CERK, CFAP45, CHAF1B, CHCHD7, CHEK2, CHMP4B,
CHST11, CHST15, CIITA, CKMT1A, CLCN2, CLCN4, CLDN1, CLDN7, CLSPN, CMBL, CMIP, CMSS1, CMTM7, CNDP2, CNKSR1, CNKSR2, CNTNAP2, CNTNAP3, COA1, COBLL1, COL13A1, COL16A1, COL17A1, COL22A1, COL27A1,
COL4A6, COL7A1, COL8A1, CORO1A, COXFA4L3, CPA4, CPEB4, CPXM1, CREB3L4, CREG1, CRELD1, CRISPLD2, CRKL, CRMP1, CRYBG1, CRYBG2, CSF1, CSGALNACT1, CSRNP2, CSRP2, CSTB, CSTF2, CTDSPL, CTNNBIP1, CTSC,
CTSD, CTSS, CTSW, CXCL1, CXCL16, CXCL5, CXCL8, CXCR2, CYP4V2, CYP7B1, CYTH1, DAB2, DACT2, DAPP1, DCAF12, DCBLD1, DCBLD2, DCUN1D2, DDIT4, DDTL, DDX52, DENND2B, DEPDC1B, DGCR8, DGKE,
DHRS3, DHX34, DIO2, DISP2, DLL1, DLL4, DLX2, DNAJA4, DNAJB11, DNAJC2, DNER, DNM1, DNMT3A, DNPEP, DOCK2, DOCK4, DOCK9, DONSON, DOP1B, DPYSL2, DSE, DSG3, DSTN, DTD1, DTX2,
DTX3L, DTX4, DUS4L, DUSP10, DUSP6, DYNLL2, DYRK1A, DYSF, E2F3, E2F7, E2F8, EDARADD, EDN1, EDNRA, EEF2K, EEPD1, EFEMP1, EFHD2, EFNB2, EFS, EGFR, EGLN3, EHD3, EHD4, EIF1AY,
EIF2B5, EIF4EBP2, EIF4G2, ELAPOR2, ELF3, ELF4, ELL2, ELOA, EMC3, EN1, ENAH, ENC1, ENGASE, ENOSF1, EPAS1, EPCAM, EPHA1, EPHA2, EPHB2, EPHB4, EPN3, EPS8, EPS8L1, EPS8L2, EPSTI1,
ERAP1, ERAP2, EREG, ERN1, ERP44, ERRFI1, ESM1, ESRP1, ETS2, ETV6, EVA1A, EXOC3, EXT2, EXTL3, F11R, F2R, F2RL1, FABP3, FAM107B, FAM120A, FAM120AOS, FAM185A, FAM20C, FAM3C, FANCD2,
FAT1, FAT2, FAT3, FAXC, FBLIM1, FBLN1, FBXO32, FBXO44, FCGRT, FDFT1, FERMT1, FGD2, FGFBP1, FGFR2, FHDC1, FHIP1A, FIRRM, FKBP7, FLII, FLRT3, FLT1, FMN1, FMNL2, FMNL3, FN1,
FN3KRP, FNDC3B, FOXA2, FOXF2, FOXL1, FOXO3, FOXQ1, FRAS1, FRMD3, FRMD4A, FRMPD4, FST, FSTL1, FUBP1, FUT1, FUT8, FYB1, FYN, FZD4, FZD5, FZD9, FZR1, G0S2, GABBR2, GALNT15,
GALNT18, GALNT5, GALNT6, GASK1A, GATA4, GATAD1, GBA2, GBP1, GBP4, GCC1, GDA, GDE1, GFPT2, GGCX, GJB2, GJB3, GJB4, GJB6, GLE1, GLG1, GLIPR2, GLIS3, GLRX, GLUL, GLYAT,
GNPDA1, GOLGA2, GOLGA7B, GOSR1, GPAT3, GPC4, GPD2, GPR153, GPR161, GPR39, GPR87, GPRC5B, GRB10, GRB7, GREB1L, GRHL2, GRK3, GSAP, GSDMC, GTF2H1, GYG1, GZF1, HADH, HAS3, HAUS1,
HBEGF, HCAR1, HCLS1, HDAC9, HDGF, HEBP2, HEMK2, HES2, HHAT, HILPDA, HIVEP2, HMCN1, HMGA2, HMGB1, HOOK2, HOXA11, HOXA3, HOXA7, HOXA9, HOXB13, HOXB3, HOXB5, HOXB6, HOXB8, HOXD10,
HOXD11, HPSE, HR, HSD17B2, HSPA5, HSPG2, HSPH1, HTR7, HTRA1, HUNK, HUS1, ICAM2, ICMT, ICOSLG, IDH2, IFIT2, IFNGR2, IFRD1, IGF2BP3, IGF2R, IGFBP4, IGFBP5, IGSF8, IGSF9, IKZF2,
IL11, IL17RD, IL18R1, IL1A, IL1B, IL1RAP, IL20RA, IL20RB, IL22RA1, IL23A, IMPDH1, INAFM2, INAVA, ING3, INHBA, INTS7, INVS, IPPK, IRAK2, IRF1, IRF2, IRF2BP2, IRF8, IRS1, IRX3,
ITGA2, ITGA3, ITGA6, ITGB2, ITGB4, ITGB5, ITPKB, ITPRID2, IVL, JAG1, JAGN1, JCAD, JOSD1, KCNJ15, KCNJ5, KCNK1, KCNK6, KCNN3, KCNN4, KCNQ3, KCNS3, KCTD12, KCTD3, KDM1A, KDM6A,
KIAA0040, KIAA1217, KIAA1549, KIAA1549L, KIAA1614, KIAA1671, KIF13B, KIF21B, KL, KLC3, KLF10, KLF4, KLF5, KLF7, KLHL22, KLHL3, KLK6, KMT2E, KPNA4, KRT10, KRT15, KRT17, KRT6A, KRT6B, KYNU,
L3MBTL3, LAMA4, LAMA5, LAMB1, LAMB3, LAMC1, LAMC2, LAMP3, LAPTM5, LDAH, LDHA, LFNG, LGALS8, LGALS9, LHFPL3, LHX1, LIF, LIPG, LMLN, LMO7, LMTK2, LOC102724023, LOC102724428, LONP1, LOX,
LPAR1, LPCAT2, LPGAT1, LPIN2, LPL, LRATD2, LRIG1, LRIG3, LRP12, LRRC1, LRRC75A, LRRFIP1, LRWD1, LTBP3, LUZP1, LY75-CD302, LYNX1, LYPD6, MACC1, MACROH2A1, MADD, MAFG, MAFK, MALT1, MAMDC2,
MAML2, MAML3, MAP3K1, MAP3K4, MAP3K5, MAP3K7CL, MAP3K8, MAP7, MAP7D3, MAPK13, MAPK8IP2, MAPKAP1, MAPKBP1, MARCHF9, MARK2, MARVELD3, MAST4, MBD4, MBTPS2, MCC, MCFD2, MCTP2, MCTS1, MDFI, MDK,
MECOM, METAP2, METTL21A, METTL2B, MEX3A, MFAP2, MFSD2A, MFSD6, MGA, MGST1, MICAL2, MICOS10, MILR1, MINDY4, MISP, MKRN2, MLKL, MLLT6, MLPH, MMAB, MMP1, MMP14, MNMIP1, MOB3B, MOCOS,
MPG, MPHOSPH8, MPP3, MPZL1, MPZL3, MRI1, MRPL32, MRPL39, MRPL40, MRPS17, MRPS6, MSANTD3, MSL1, MSX2, MTCH2, MTMR14, MTSS1, MTURN, MTUS1, MUC16, MUSK, MX1, MXRA5, MYB, MYH14,
MYO10, MYO18A, MYO1B, MYO5C, NACAD, NAGK, NALF1, NAMPT, NAP1L4, NAT10, NAV2, NCBP1, NCOA7, NDRG1, NDUFS1, NECTIN1, NEDD4L, NEDD9, NEFM, NELFCD, NENF, NF1, NF2, NFATC2, NFE2L3,
NFIL3, NFKB1, NFKBIA, NFKBIZ, NGB, NGEF, NHSL1, NHSL2, NID1, NIPAL1, NIT2, NKX1-2, NKX3-1, NLGN4X, NLRP3, NMNAT2, NMRK1, NOG, NOL8, NOL9, NPC1, NPC2, NPEPPS, NPM2, NPPB,
NR1D1, NR2F1, NRCAM, NRP1, NRP2, NSMAF, NSUN2, NTN4, NUP160, NUP205, NUP210, NUP43, NUP62CL, NXN, NXT1, NYAP2, OAS1, OAS3, ODF2, OLFML2A, OLR1, ONECUT2, OR6C74, ORAI2, ORC5,
ORMDL3, OSBPL10, OSBPL2, P2RX5, P3H2, P4HA2, P4HB, PABIR2, PABIR3, PABPC4, PACC1, PACSIN1, PADI1, PADI2, PALLD, PANX1, PAPLN, PAPPA2, PARD6B, PARD6G, PARP12, PARP14, PARP9, PARVA, PATJ,
PAX6, PBX1, PCDH1, PCDH10, PCDHGB6, PCDHGC3, PCGF1, PCLO, PDCD1LG2, PDCD6, PDE7A, PDE8A, PDE9A, PDGFA, PDGFB, PDHX, PDIA4, PDK3, PDLIM5, PDPK1, PDXK, PDZD2, PEDS1, PER2, PERP,
PEX19, PFKFB2, PGAP2, PGCKA1, PGPEP1, PHF13, PHF2, PHGDH, PHLDA1, PHLDB2, PIAS2, PIGM, PIGS, PIGX, PIK3CG, PIK3R3, PIR, PKP2, PLA2G12A, PLAU, PLB1, PLCG1, PLCXD2, PLEK2, PLEKHG4B,
PLEKHG6, PLEKHN1, PLGRKT, PLIN2, PLK3, PLPP2, PLSCR1, PLXNA2, PLXNB1, PMEPA1, PMPCB, PNKD, PNPLA8, PODXL, POGK, POLE3, POLR1G, POLR2F, POLR2J3, POLR3D, POLR3F, POM121, POM121L2, POMZP3, PON3,
POU2F1, POU2F2, PPARG, PPL, PPM1E, PPP4R1, PRDM1, PRDX5, PRG2, PRKCZ, PRKD3, PRNP, PROCA1, PROKR2, PRPS2, PRRG4, PRSS23, PRSS8, PSMC2, PSMD11, PSME4, PSPH, PSTPIP2, PTAFR, PTGER4,
PTGES, PTGFRN, PTGS2, PTHLH, PTK2B, PTN, PTPDC1, PTPN12, PTPN14, PTPN3, PTPRE, PTPRG, PTPRK, PTPRU, PTTG1IP, PTX3, PUS7, PXDN, QPCT, RAB17, RAB20, RAB31, RAB38, RAD51AP2, RALGAPA2,
RANBP1, RAP2B, RAPGEF3, RAPGEF5, RARRES1, RASEF, RASGRF1, RASSF10, RASSF3, RASSF6, RBM28, RBM33, RBM47, RBP1, RBPMS, RBPMS2, RCAN1, RCC2, RCSD1, RECK, REPS2, RGCC, RGPD1, RHBDF2, RHOD,
RHOF, RIC1, RIGI, RIN2, RINT1, RIPK4, RLN1, RNASE3, RNASET2, RND3, RNF138, RNF144A, RNF152, ROBO4, RORA, RP1L1, RPL32, RPL9, RPRD1B, RRBP1, RRM1, RRP1B, RSKR, RTTN, RUNX1,
RWDD4, RYK, S100A10, S100A11, S100A2, SAAL1, SACK1B, SAMHD1, SAP30, SASH1, SBK1, SCAF4, SCAMP5, SCEL, SCG2, SCGB3A2, SCNN1A, SDC4, SDK1, SDR16C5, SDR42E1, SEC13, SEC23B, SEM1, SEMA3A,
SEMA3C, SEMA4B, SEMA4D, SEMA5A, SEMA7A, SEPSECS, SERPINA1, SERPINB2, SERPINB5, SERPINB8, SERPINE2, SERTAD4, SESTD1, SETD4, SETD5, SFRP1, SFT2D2, SFXN1, SGK1, SGPP2, SH3BP1, SH3GL2, SH3KBP1, SH3RF2, SH3TC1,
SH3TC2, SHC3, SHH, SHISA2, SHROOM2, SHROOM3, SIPA1L1, SIRT3, SKA3, SLC12A2, SLC12A7, SLC16A3, SLC1A3, SLC1A6, SLC20A1, SLC22A3, SLC22A5, SLC25A13, SLC25A25, SLC25A37, SLC25A5, SLC25A51, SLC2A1, SLC31A1, SLC35D2,
SLC35G2, SLC37A1, SLC37A2, SLC39A8, SLC40A1, SLC43A3, SLC45A3, SLC49A4, SLC4A3, SLC71A2, SLC8A1, SLC8B1, SLC9A7, SLCO1B1, SLCO3A1, SLCO4A1, SLFN5, SLIT2, SLTM, SMAD2, SMARCE1, SMG7, SMIM29, SMIM43, SMOC2,
SMOX, SMPD1, SMURF1, SMYD2, SNAI2, SND1, SNN, SNRPB2, SNX18, SNX25, SNX5, SOCS1, SOCS2, SOD2, SON, SORBS1, SORBS2, SORL1, SOX4, SOX7, SOX9, SPACA6, SPAG5, SPATA13, SPINT2,
SPNS1, SPOCK1, SPRR2D, SPRY4, SPTBN1, SPTBN2, SPTY2D1, SRC, SRGAP2, SRPK2, SRPX2, SRRD, SS18L1, SSH2, ST14, ST3GAL1, ST3GAL4, ST6GALNAC2, STAP2, STAT3, STAT5A, STAT5B, STC1, STC2, STEAP1,
STK10, STK24, STK39, STMN3, STON2, STOX2, STRIP2, STS, STX17, STX3, SUCO, SUMO2, SUPT6H, SUSD6, SVIL, SWAP70, SYNDIG1, SYNJ1, SYNJ2, SYNPO, SYPL1, TAB2, TAB3, TACSTD2, TADA3,
TAMM41, TANC1, TATDN2, TBC1D8, TBCD, TBL1X, TBX1, TBX3, TCF7, TCP11L1, TEAD2, TENT4A, TES, TET2, TET3, TFAP2C, TFF1, TFG, TFPI, TFRC, TGFB2, TGFBR2, TGIF2, THBS1, THBS2,
THRB, THSD4, THUMPD3, TIMM21, TINAGL1, TJP2, TLE3, TLE4, TLR4, TM4SF1, TMCC1, TMEM101, TMEM125, TMEM154, TMEM158, TMEM164, TMEM185A, TMEM198, TMEM200A, TMEM204, TMEM229B, TMEM237, TMEM244, TMEM248, TMEM51,
TMEM52B, TMEM80, TMEM98, TMPRSS2, TMSB4X, TMSB4Y, TMTC2, TNFAIP2, TNFAIP3, TNFRSF10A, TNFRSF10B, TNFRSF10D, TNFRSF11B, TNFRSF19, TNFRSF1B, TNFRSF21, TNFRSF25, TNFSF14, TNFSF15, TNFSF8, TNIK, TNIP1, TNIP3, TNK1, TNNC1,
TNNI2, TNNT3, TNS3, TOMM5, TOR1AIP1, TOX4, TP73, TRAF3IP2, TRAPPC11, TRAT1, TRIB1, TRIB2, TRIM14, TRIM16, TRIM22, TRIM29, TRIM39, TRIM5, TRIM56, TRMT2A, TRMT6, TRRAP, TSEN2, TSPAN1, TSPAN13,
TSPAN6, TSPYL4, TTC22, TTC39C, TUBB, TXNDC16, TXNIP, U2AF1, UAP1L1, UBAP1, UBE2F, UBE2H, UBE2L6, UBXN10, UGT1A1, UGT1A10, UGT1A6, UNC13D, UPP1, UPRT, URB1, URGCP, USF1, USP18, USP40,
USP48, USP9Y, UTP25, UTY, VAMP8, VANGL2, VASH2, VAV2, VAV3, VEGFA, VEGFC, VEPH1, VGLL4, VHL, VOPP1, VPS26C, VSIG1, WASL, WDR4, WIPF2, WIPF3, WNT5A, WNT7B, WRAP73, WSB1,
WT1, WWC3, WWTR1, XAF1, XDH, XKR6, XRN2, XXYLT1, XYLT1, YTHDF1, YWHAG, ZBTB34, ZC3H12A, ZC4H2, ZCCHC2, ZDHHC13, ZDHHC9, ZFP36L2, ZFY, ZNF195, ZNF3, ZNF343, ZNF385B, ZNF395, ZNF440,
ZNF513, ZNF532, ZNF551, ZNF608, ZNF649, ZNF69, ZNF697, ZNF704, ZNF74, ZNF79, ZNF853

Study: GSE128730
